# ENOX2

Organism: Homo sapiens
Source: Harmonizome dataset LINCS L1000 CMAP CRISPR Knockout Consensus Signatures
Set type: gene perturbation
Association: gene-gene associations by differential expression of gene A following perturbation of gene B
Measurement: gene expression by L1000 assay

ecto-NOX disulfide-thiol exchanger 2. This gene is a tumor-specific member of the ECTO-NOX family of genes that encode cell surface NADH oxidases. The encoded protein has two enzymatic activities: catalysis of hydroquinone or NADH oxidation, and protein disulfide interchange. The protein also displays prion-like properties. Alternative splicing results in multiple transcript variants. [provided by RefSeq, Aug 2013] (NCBI Entrez Gene Database, 10495)

Increased expression (250):
KCTD12, CASP10, PRR7, CHRDL1, XPO7, ACTG2, GABRP, CNPY3, KRT19, FCGBP, ASRGL1, BID, DPYD, CES1, ZNF589, CPVL, CD200, KIF20A, FGR, BEX1, LGALS13, PLCB1, TMSB15A, SELL, SDC2,
WFDC2, CYP1B1, RGS10, NUDT11, NELL2, SHCBP1, CDC42EP3, CAV1, CXADR, DHRS9, FAR2, PRKCB, TLCD3A, SUMO3, SERPINF1, TLR4, DPYSL3, MUC16, SERPINA3, PKIA, OLFM1, NREP, MAP2K6, NRN1, ZNF423,
HOXC6, GRB7, PLK1, RAD51AP1, COLEC12, IDH2, NFKBIE, RARRES1, SLC25A6, FHL1, NIPSNAP2, ENO2, POSTN, ST6GAL1, SPA17, CEP15, KCNMB1, DLGAP5, LMNB1, PROM1, SLC6A14, ZBTB18, RAMP1, TRMT5, CD300A,
NUDT21, KIF23, VTCN1, STEAP1, CD93, IL17RB, NPM3, SEPHS1, CHI3L1, CCK, DDX11, SGCG, MEN1, PADI2, TMEM231, HMGN2, TCEA1, DBN1, DOK5, DEGS1, CCR2, LTA4H, GTPBP8, PITX3, CCNA2,
HMGA1, DMBT1, HAUS4, CX3CL1, LILRA2, SCGB1A1, PDE4B, ADRA2A, FABP7, SLC22A4, SNAP25, GNAS, DCK, MS4A6A, ACAT2, UBR7, ANP32A, AGPAT5, CPOX, FBXO5, RNASE2, CX3CR1, MUC4, GAP43, CLEC4A,
RBPJ, CHEK1, GNG4, HELLS, CDH6, ATAD2, MMP7, TMT1A, SET, SINHCAF, NRGN, PAK1, LY86, AQP9, TADA2A, CRYBG1, YME1L1, MLF1, IRAK3, DEPDC1, SRP9, ZNF22, PHACTR4, CRIP1, MXRA5,
TMEFF1, CLMN, SCN3A, YBX1, NDC80, SYNM, ESR1, ACD, CDKN2C, PPP3CB, CHST1, NBEA, TAF9B, MARCKS, SLC25A5, RBM47, ZNF124, DKK2, EMX2, SDHAF3, ALDH1A2, RBMX, HCK, BIRC5, IARS2,
TMC5, CCL18, RFC5, ARPC5, IFI16, L1TD1, PBK, MCTP1, EFNB3, CSRP3, CENPN, LAMP5, MCM10, SEPTIN9, GTSE1, EOGT, NANOG, NXPE3, TDP1, PAPSS1, EIF3E, SPC25, CP, CDC42, MDFIC,
AZIN1, DRC9, MKI67, GEMIN2, PIH1D1, FNBP1, NONO, CNR1, IVNS1ABP, DPYSL2, CHI3L2, CCNB1IP1, BCHE, ARRB2, PPP2R3C, IL27RA, TOMM20, B4GALT6, ADGRG2, TEAD4, CETN2, SAMHD1, KRT15, USP10, CPE,
RAD54B, AGO1, GLDC, KCNJ2, CAMK2N1, SLC34A2, MATR3, HS3ST1, ILF2, PCBP2, FOXN3, ANPEP, NKX2-1, INSR, KIF18A, LTF, SERPINA1, CD302, NCF2, ZNF217, BARD1, KMO, CSTA, MAD2L1, SLC35A5

Decreased expression (248):
IFI27, CXCL13, MAP7, LGALS3BP, RGS1, PCK1, CPA3, DNAJA3, MAF, KRT18, PHACTR2, SIK1, IFI6, ECM1, H2BC12, HSPA1A, UBE2L6, BST2, DOCK9, SERPINE2, SPINK1, CHP1, HMGCS2, TBX2, IL32,
GPX2, AREG, CST7, C1S, CLU, S100P, REXO2, RHOBTB3, IL7R, GAREM1, AUTS2, NNMT, C1QA, INPP4B, NEAT1, SYNE1, RNASE1, HPGD, TPD52L1, HSPA2, CYB5A, KANK1, QSOX1, TIMP1, H2BC5,
ISG15, WT1, PPIC, RB1, VCAM1, IGHMBP2, S100A4, AK1, MTCL1, GZMA, FSTL3, KRT8, COQ8A, JCHAIN, ADI1, FBN2, HSPB8, CXCL10, DSP, TSC22D1, HERC6, SFRP4, PRKCZ, SPRR1A, NR4A2,
PTPRCAP, SPRR2B, STAB1, PLK2, TUBA4A, FTH1, NUPR1, CTSA, BTG1, ITGAV, C1QB, SUPV3L1, BASP1, TCTA, MICAL2, FBLN5, RHOB, OAS1, UCHL1, FOXO1, CEACAM6, HMG20B, CRCT1, MITF, PDK4,
PFKFB3, IFIT1, MBNL2, KRT16, CD55, GOLGA8A, CD81, ABCC4, TPSAB1, AVPI1, IFI35, TRIB2, TARP, SPRR3, TFF3, KRT6A, FKBP11, SLC26A2, DUSP1, GNA11, ANKS1A, RABAC1, NR4A1, HMOX1, GPR137B,
ADM, CCL19, MYO6, CD320, MEG3, ISG20, CXCL9, ATF3, GREM1, PRSS3, ACADVL, XAF1, ZBTB20, PDGFD, CHIC2, QPRT, LXN, MLLT11, TRIO, SPRR1B, DAB2, DHRS2, DNAJB2, CYB5R1, ASPA,
C1R, SPP1, RRAGD, AKR1B10, NDRG1, IFIT3, PARP12, COL16A1, CTSL, SECISBP2L, RCAN1, HOPX, JUNB, PHLDA1, COBLL1, LRPAP1, MFAP3L, RRBP1, MBL2, CDKN1A, SEMA3C, STAP2, PLCB4, SST, MAP1LC3B,
KRT20, CFB, CITED2, HMGCS1, CHAC1, ROBO1, DCN, LAMB2, TBX3, MPRIP, ARAP2, COMT, STK10, TIPARP, TUFT1, CDKN1C, IRS2, ATP9A, CXCL14, FXYD3, RAB8A, HSD17B2, ABHD4, GZMK, CEACAM1,
SRD5A1, CYP2J2, IKBKE, GEM, PCSK6, TXNDC9, BSG, FGG, KLF5, SEMA5A, LRRC17, DLK1, LONP2, ANK2, FNDC3B, FGF9, JUP, ABCG1, RCAN2, ETS2, KLF2, CXCL2, ABAT, AKR1C1, PON2,
AKR1C2, CDH17, DRAP1, SERPING1, EDN1, TSPAN13, TIMM13, PDGFRA, CPS1, TCF4, PER1, TMPRSS11E, TST, CFH, ELOVL1, TSC22D2, IFIH1, SLC46A3, RGS13, PBXIP1, KLF9, OSBPL1A, ECHDC2

Link: https://ncbi.nlm.nih.gov/gene/10495
